Gene list: CPC014 VCAP 6H-p0030-10.0
Species: Homo sapiens
Database: Enrichr library LINCS L1000 Chem Pert
Set type: genes differentially expressed after treatment with a drug or compound
Resource: https://clue.io/

Up-regulated or higher (76):
- ABCC6 (ATP binding cassette subfamily C member 6)
- ADRB2 (adrenoceptor beta 2)
- AKT1 (AKT serine/threonine kinase 1)
- ARID5A (AT-rich interaction domain 5A)
- ASIC2 (acid sensing ion channel subunit 2)
- ASRGL1 (asparaginase and isoaspartyl peptidase 1)
- ATG4B (autophagy related 4B cysteine peptidase)
- AURKA (aurora kinase A)
- BSPRY (B-box and SPRY domain containing)
- BTN3A3 (butyrophilin subfamily 3 member A3)
- C2CD5 (C2 calcium dependent domain containing 5)
- CASKIN2 (CASK interacting protein 2)
- CBLL1 (Cbl proto-oncogene like 1)
- CCL25 (C-C motif chemokine ligand 25)
- CCR3 (C-C motif chemokine receptor 3)
- CDHR1 (cadherin related family member 1)
- CENPC (centromere protein C)
- CEP68 (centrosomal protein 68)
- CFAP298 (cilia and flagella associated protein 298)
- CFH (complement factor H)
- CFTR (CF transmembrane conductance regulator)
- CNGB3 (cyclic nucleotide gated channel subunit beta 3)
- COL11A2 (collagen type XI alpha 2 chain)
- COL8A2 (collagen type VIII alpha 2 chain)
- CPA4 (carboxypeptidase A4)
- CYP2W1 (cytochrome P450 family 2 subfamily W member 1)
- DICER1 (dicer 1, ribonuclease III)
- DNAH9 (dynein axonemal heavy chain 9)
- DPM2 (dolichyl-phosphate mannosyltransferase subunit 2, regulatory)
- DVL1 (dishevelled segment polarity protein 1)
- DYNC2LI1 (dynein cytoplasmic 2 light intermediate chain 1)
- EI24 (EI24 autophagy associated transmembrane protein)
- EML3 (EMAP like 3)
- EMX1 (empty spiracles homeobox 1)
- ERLIN1 (ER lipid raft associated 1)
- FBXO9 (F-box protein 9)
- FNBP1 (formin binding protein 1)
- GNG5 (G protein subunit gamma 5)
- GRID2 (glutamate ionotropic receptor delta type subunit 2)
- H3C11 (H3 clustered histone 11)
- HFE (homeostatic iron regulator)
- HSP90B1 (heat shock protein 90 beta family member 1)
- HSPH1 (heat shock protein family H (Hsp110) member 1)
- JUN (Jun proto-oncogene, AP-1 transcription factor subunit)
- KLHL21 (kelch like family member 21)
- LHFPL6 (LHFPL tetraspan subfamily member 6)
- MELK (maternal embryonic leucine zipper kinase)
- MIA2 (MIA SH3 domain ER export factor 2)
- NKAPD1 (NKAP domain containing 1)
- NOP14-AS1 (NOP14 antisense RNA 1)
- NPEPL1 (aminopeptidase like 1)
- NREP (neuronal regeneration related protein)
- NTRK2 (neurotrophic receptor tyrosine kinase 2)
- PHGDH (phosphoglycerate dehydrogenase)
- POLG2 (DNA polymerase gamma 2, accessory subunit)
- PPARG (peroxisome proliferator activated receptor gamma)
- RBM15B (RNA binding motif protein 15B)
- REEP4 (receptor accessory protein 4)
- REEP5 (receptor accessory protein 5)
- RITA1 (RBPJ interacting and tubulin associated 1)
- RPA1 (replication protein A1)
- RPL18 (ribosomal protein L18)
- RPL39L (ribosomal protein L39 like)
- RREB1 (ras responsive element binding protein 1)
- RRP8 (ribosomal RNA processing 8)
- SGF29 (SAGA complex associated factor 29)
- SNCA (synuclein alpha)
- SOX11 (SRY-box transcription factor 11)
- SPINK2 (serine peptidase inhibitor Kazal type 2)
- STIMATE (STIM activating enhancer)
- STX1A (syntaxin 1A)
- STXBP2 (syntaxin binding protein 2)
- UBE3B (ubiquitin protein ligase E3B)
- ZNF586 (zinc finger protein 586)
- ZNF821 (zinc finger protein 821)
- ZNF83 (zinc finger protein 83)

Down-regulated or lower (24):
- ADGRE3 (adhesion G protein-coupled receptor E3)
- ADRA1A (adrenoceptor alpha 1A)
- APOA1 (apolipoprotein A1)
- ARHGEF10 (Rho guanine nucleotide exchange factor 10)
- ARL1 (ARF like GTPase 1)
- ATP9A (ATPase phospholipid transporting 9A)
- DYRK1A (dual specificity tyrosine phosphorylation regulated kinase 1A)
- ECPAS (Ecm29 proteasome adaptor and scaffold)
- EED (embryonic ectoderm development)
- IFNA14 (interferon alpha 14)
- IFT122 (intraflagellar transport 122)
- IKBKE (inhibitor of nuclear factor kappa B kinase subunit epsilon)
- ITGB4 (integrin subunit beta 4)
- ITGB5 (integrin subunit beta 5)
- ITGB6 (integrin subunit beta 6)
- KIAA0319L (KIAA0319 like)
- KIAA0509
- KLK13 (kallikrein related peptidase 13)
- MPP3 (MAGUK p55 scaffold protein 3)
- NR2E3 (nuclear receptor subfamily 2 group E member 3)
- PRAMEF12 (PRAME family member 12)
- PVR (PVR cell adhesion molecule)
- RFX5 (regulatory factor X5)
- SESN1 (sestrin 1)
